Acetazolamide-250 mg/kg in Corn Oil-Rat-Liver-0.25d
Rattus norvegicus, Enrichr library DrugMatrix

Set type: genes differentially expressed in rat or human cells and tissues after a compound
Resource: https://ntp.niehs.nih.gov/drugmatrix/

Up-regulated or higher (313):
Abcb6, Abhd14b, Acaa1b, Acad8, Acadl, Acox2, Adh1c, Adi1, Adtrp, Aif1, Akr1c14, Akr1d1, Alad, Ammecr1l, Ankrd46, Apcs, Apoc1, Arf5, Arl1, Arl8b, Tat, Atp2b1, Atp5pb, Atp5po, Atp6v1c1,
Atp6v1h, Avpr1a, Babam2, Bet1, Bola1, Bri3, Btf3, Bud31, Bzw1, C17h6orf62-ps1, C18h18orf32, C1galt1c1, C1h11orf58, C1qc, C4bpa, C4bpb, C8b, C9, Ca5a, Calm2, Canx, Cbr4, Ccdc126, Ccdc47, Ccl6,
Cd1d1, Cd302, Cdc42, Cdc50a, Cdh1, Cdo1, Ces1c, Cfi, Churc1, Cib1, Cideb, Cldn3, Clk4, Copb2, Cox7a2l, Cox7b, Cp, Cpt1a, Creg1, Csde1, Cstb, Ctss, Cxxc5, Cyp17a1, Cyp1a2,
Cyp2c22, Cyp2c6, Cyp2e1, Cyp7a1, Ddx6, Degs1, Desi2, Dnajc15, Uox, Dpyd, Dram2, Echs1, Eef1b2, Eif2s1, Eif5, Enpep, Enpp2, Erlin1, Esd, F10, F5, Fbxo7, Fem1b, Fh, Fkbp11,
Fmo1, Fmo5, Fn3k, Gc, Gda, Gdf15, Gdi2, Gemin6, Glmp, Glyatl2, Gne, Gnpnat1, Grpel1, Gsta3, Gtf2h5, Haao, Hacl1, Hadh, Havcr1, Hbp1, Herpud1, Hmgcr, Hnrnpa1, Hp, Hprt1,
Hsbp1, Hsd17b2, Hsd17b6, Hspa8, Hspb3, Hspe1, Iah1, Il1rap, Il6r, Ipo7, Isyna1, Ivns1abp, Klf9, Pnp, Klkb1, Kmo, Lamp2, Lias, Lmbrd1, LOC100912041, LOC679725, Mat1a, Mat2b, Mbl1, Mgmt,
Mgst1, Mrpl10, Mrpl16, Mrpl18, Mrps12, Mrps24, Mrps35, Msmo1, Mtarc2, Mtch2, Mterf4, Mtss1, Naxd, Naxe, Ndufb11, Ndufb8, Nedd4, Nedd8, Nipsnap1, Npm1, Nr0b2, Nr1i2, Nrbp2, Nsa2, Nudt21,
Nudt4, Nupr1, Orm1, Osbpl9, Otc, P4ha2, P4hb, Pck1, Pdia3, Pdia4, Pemt, Pfdn5, Pfkfb1, Pgam1, Pgap2, Pgcka1, Pgrmc1, Pigu, Plac8, Plpbp, Plpp3, Pnpla2, Polg2, Polr2g, Pon1,
Ppa1, Prdx2, Prdx4, Proc, Psma5, Psma6, Psmd6, Psme1, Psmg1, Ptgis, Ptgr1, Pts, Rab29, Rab5if, Rack1, Rapgef4, Rarres2, Rbp1, Rcl1, Retreg1, Rexo4, RGD1561181, RGD1564906, Rheb, Rnaset2,
Rnf128, Rnf139, Rpl10a, Rpl12, Rpl23, Rpl32, Rpl6, Rpp14, Rps11, Rps19, Rps20, Rps3a, Rps6, Rps8, Rpsa, RT1-Da, Sar1b, Sdf2l1, Sds, Sec11a, Sec11c, Selenop, Selenow, Serpina10, Serpina3c,
Serpina3m, Serpina3n, Serping1, Slc17a5, Slc25a33, Slc27a2, Slc2a2, Slc37a4, Slc40a1, Slc7a7, Slc7a9, Slco1a1, Smim7, Snrnp25, Snrpel1, Sod1, Spcs3, Spp2, Src, Stap2, Stat2, Sult1a1, Sult1b1, SULT1C1, Sult2a1,
Swi5, Tceal9, Tcp1, Tfrc, Thada, Timcc, Tm4sf4, Tmed2, Tmed7, Tmem126a, Tmem14c, Tmem176a, Tmem50a, Tnfaip1, Tnfrsf9, Tns1, Tob2, Tprg1l, Txn1, Txndc12, Tyrobp, Ube2b, Ube2j2, Ubl3, Ubl4a,
Ugp2, Unc50, Uqcrh, Use1, Uso1, Usp2, Vdac3, Vps29, Washc3, Wbp1l, Yipf5, Zeb1, Zfp354a

Down-regulated or lower (287):
Lhfpl3, Tpt1, Pah, C2, Nr1h3, Rrbp1, Fbxw5, Cebpa, Id2, Mgat4b, Ang, Ca3, Cops9, Fads2, Pttg1ip, Prdx1, Ccl22, Apoa1, Eci3, Gldc, Scn4a, Apoe, Katnbl1, Dusp2, Nptxr,
Ndufa3, Ppp1r3c, Fgb, Dhrs3, Dapk1, Psmb4, Fabp1, Cmbl, Stard10, Popdc2, Dhtkd1, Pccb, Acss2, Gsta2, Cisd1, Ebpl, Nlgn2, Srd5a1, Tnfsf12, Atp5mc3, Btg2, Macrod1, Hhex, Smad5, Kcna2,
Cth, Chpt1, Pxmp2, Mrps5, Atp5f1a, Tmed9, Ran, Perp, Rnf10, Guk1, Capn15, Gstt3, Gk, Aox1, Etfb, Psmd2, Sars1, Pklr, Rab17, Ldhal1, Rnase4, Cox5a, Vtn, Adora3, Glod5,
Lrp1, Timm8a1, Psmb7, Ninj1, Kank1, Sod2, Akr7a3, Mpc1, Sult1e1, Dnpep, Mcee, Ugdh, Asic3, Tm9sf2, Hsd17b10, Smpd1, Anp32a, Cyp3a23-3a1, Fbp1, Tmem150a, Cyp8b1, Cpb2, Ldha, Plg, Enpp3,
Pgk1, Plbd2, Me1, Pcbp1, Pabir1, Pex13, Dpys, Isca2, Apoa5, Stac3, Ppm1f, Crat, Nfe2l2, Dmgdh, Fth1, Ftcd, Aifm1, Stard7, Puf60, Mag, Cpeb4, Ier2, Hypk, Fetub, Faap24,
Icam1, Oaf, Nr1h4, Slc16a1, Lgals8, Tmem205, Rad23b, Chst10, Gnmt, Tacr1, Pmpca, Higd2a, Clpx, Agpat2, Csrp1, Lypla1, G0s2, Crot, Acly, Cyp2c11, Depp1, Baat, Fabp7, Spon2, Gbe1,
Slco2b1, Atp5mc1, Lhpp, Gstm1, Tubb4b, Ddc, Nrep, Retsat, Rdh16, Pgap6, Thap3, Taldo1, Gckr, Mif, Bkgd, Slc22a18, Selenbp1, Hmga2, Tmem53, Ibsp, Nme2, Gamt, Serpind1, Banf1, Dgat2,
Acsl1, Rpl39, Hmgcs1, Osgin1, Aldh3a2, Inhbe, Shmt2, Mmp2, Ndufs2, Kynu, Comt, Khk, Insig2, Lcat, Ephx1, G6pc1, Ethe1, Slc38a3, Ppdpf, Zfp36l1, Gchfr, Slc25a25, Zfp598, Sigmar1, Map4k3,
Shfl, Sert1, Rnasek, Rps17, Atp5f1c, Psmd4, Cyb5a, Cpq, Stmn1, Arhgef19, Hsd3b7, Pnrc1, Pgrmc2, Pecr, Pon2, Bckdhb, Acat1, Azgp1, Abcb11, Cyp3a18, Sephs2, Slc6a13, Kmt2b, Map2k5, Nsdhl,
Aldh6a1, Tmbim6, Mgat3, Pyroxd2, Rps10, Alb, Fbxo9, Ndufs6, Cela1, Cxcl12, Dnase1l3, Tsc22d1, Gch1, Rmnd5a, Helz2, Upb1, Grhpr, Fasn, Tspan31, Rida, Pigr, Vps51, Slc19a2, Lipc, UGT1A6,
Tst, Smpdl3a, Txndc15, Sdhb, Hao2, RGD1565157, Adipor2, Wdr83os, Slc10a1, Uqcrc2, Gls2, Scp2, Akr1a1, Smim14, Ndufv2, Ctdsp1, Rai14, LOC120102456, C1qa, Mrps33, Akap4, Slc25a30, Acaa2, Park7, Rbbp7,
Rrp7a, Septin9, Ghdc, Dus1l, Copz1, Vkorc1, C3, Fads1, C13h1orf115, Clta, Gjb1, Aadat
